Organism: Homo sapiens
Source: Enrichr library LINCS L1000 Chem Pert
Set type: genes differentially expressed after treatment with a drug or compound
Resource: https://clue.io/

Up-regulated or higher (10):
- ANKRD2 (ankyrin repeat domain 2)
- AURKA (aurora kinase A)
- BNC2 (basonuclin zinc finger protein 2)
- CD81 (CD81 molecule)
- CHIC2 (cysteine rich hydrophobic domain 2)
- CLN3 (CLN3 lysosomal/endosomal transmembrane protein, battenin)
- HMOX1 (heme oxygenase 1)
- MLLT11 (MLLT11 transcription factor 7 cofactor)
- OXCT1 (3-oxoacid CoA-transferase 1)
- STAT5B (signal transducer and activator of transcription 5B)

Down-regulated or lower (11):
AFF1, BBIP1, CACNB2, CLCNKB, COPZ1, DTX2, MTCL1, PROS1, QTGAL, ZNRF4, ZP2

Gene set: CPC001 VCAP 24H-pdgf receptor tyrosine kinase inhibitor i-10.0
